# Genes Down-Regulated In Genes Changed In HDACi 4B Treated Vs Untreated Friedreich Ataxia Patient Blood Cells GSE30933

Organism: Homo sapiens
Source: Enrichr library HDSigDB Human 2021
Set type: gene signatures collected for Huntington's disease research
Resource: https://www.hdinhd.org/

Genes (542):
MYO7A ENOPH1 WASHC2A RPEL1 RASGRP3 PBDC1 TMEM126A NRP2 DDTL SLC18B1 GBE1 SRPK2 LSP1 RSBN1L SLC35B1 PSMG1 DRC9 C1QBP GTF2H3 LGALS9C SCARB1 DEPTOR CHCHD3 MRPL12 EPAS1
ITFG2 INSIG1 RPS6KA4 KCNK13 SETDB2 CCNYL2 CNPY3 LGALS9 MARS2 FH SRPRB GAR1 OSBPL11 WASHC2C PPCS MPDU1 MAT2B L3HYPDH GPR34 RRP15 PLOD3 COQ2 TAOK1 VBP1 FUOM
PDIA4 BMP2K ZPR1 NIPSNAP2 NSDHL SLC49A3 COA4 SUB1 HAMP TMX1 ATF5 NLN ZMYND11 ZNF644 NAAA RNH1 DNAJB12 PRCC GNA12 PUS7 CNIH1 MBTPS2 BAG4 SLC1A5 ARHGAP25
MRC1 PNPT1 LANCL2 ARMC10 LEP DNAJC25-GNG10 TNFRSF21 MRPL9 UBE2N ACOX1 DENR QDPR FERMT3 DDT THOC6 ELL2 RIT1 UQCRC2 SIPA1L2 PPID ME2 PARVB SPAST CYP20A1 IPO4
COPRS BCCIP PDPK2P TPCN2 PKD2L1 PRICKLE1 ZNF24 PLXNC1 DHRS4L2 DTX3L ACAT1 LSM12 HSP90AA1 SLC38A7 YBX1 RCN1 GATB OSBPL10 BLNK COLEC12 SPCS3 ALG8 DOLK NDUFAB1 IFT74
SLC25A46 IGFBP4 WDR12 SPIB PSMB5 HSP90AA4P ACO2 BLOC1S5 PARPBP GOLIM4 RPS21 MYDGF DAZAP2 TNFRSF17 EBNA1BP2 DNAJC3 FMNL2 CFP RBMX TIGAR CALML4 PLK4 IQCK ADAP1 DNAJC25
MYO10 ODC1 SLTM MRTO4 HYOU1 GEMIN6 MFSD12 ZCWPW1 ZNF185 RAD21 GUF1 GNB4 DIS3L NDUFA9 BLOC1S6 FRMD4A POGLUT3 NRAS GPR84 AEN PDPK1 SPCS2 HM13 NDC1 SLC35D2
QKI NANS RRP12 BNC2 RPP40 CANX DNAJB11 FKBP1C FFAR2 BLZF1 SUPV3L1 BAALC DPH2 DOCK7 FUCA2 CERS2 MRPL54 NOG AMD1 FBXO28 POLR1C PIR POLE3 COBLL1 FOS
COMMD10 EIF2B3 SF3B1 ITPA STEAP3 PLEK PRXL2C PABPC4 UCHL3 SLC2A8 LACTB CETN2 CD84 PPM1D RAB2A NAGA BTBD1 ZFYVE21 RARRES1 MAN2B2 ZNF280D CDV3 MARCO ENC1 MRPL32
SIDT2 PDIA5 TM2D1 PEMT VPS29 URB2 PAX8 PSMA4 TM6SF1 TMEM158 TMEM268 TUBA1A DRAP1 ATP6V0A2 LCLAT1 SLC6A6 C8orf44-SGK3 SON SLC35A2 RMDN1 GTF2F1 NIPSNAP3A TOR4A LACTB2 EXOSC3
ADORA3 CMTR2 CFAP36 SNX5 CENPE ETNK1 YWHAB HSPH1 NME2 ADCK1 LIN9 PCCB PPP2CB UFM1 TSPAN3 MTIF2 IPO7 SH3GL1 FEZ2 PPIG CCT3 NRP1 VASP VDAC2 DHRSX
RPF2 TIMM21 TOR3A RAB5C PGLS PAK1IP1 MRPL1 MX2 LGALS9B CLEC4A SWAP70 DARS2 NIPSNAP3B DDX47 DIP2B FAM91A1 BCKDHA UTP18 LYPLA1 POLR2D ALYREF CCL3L1 RBM3 LXN PTRHD1
HSPA9 CARD6 SUCLA2 GPN1 FBN2 PFDN6 FAH SLK NOP16 MICOS13 MRPL50 ALDH6A1 MEX3C DDX10 DCK CCL3 PDHX YIF1B RAD51AP1 RHOQ SGK3 DNM1L DMAC2L CCT6A PSMD14
APOOL ATP6V1F CTSK DERA ENDOG OTUD4 TM4SF19 RTCA SSB SUSD1 PIGW LARP7 CRTAP SLC25A40 SFXN4 ARSB ABI1 LACC1 CCL18 RTL6 MAP3K20 HCFC1 RPE THRAP3 GLUL
ZNF641 HNRNPA3 GCDH ZMPSTE24 DCUN1D1 NME2P1 HINT3 NAPA GALK2 DNAAF5 POLR2M MRPL18 ETFA TNFSF13 DOK2 GPATCH4 FKBP1A STRAP CPNE8 KIF5B SLC48A1 TMEM192 PES1 EXOSC6 TSEN2
CASD1 KCNJ5 MED27 UGGT1 CGAS EPC1 TNPO1 VCP SAMHD1 BAIAP2 MAPK6 MMADHC GTF2F2 CXCL12 IDH2 ARL15 SIGLEC24P NME1-NME2 ALG14 MGAT4A ISOC2 DHRS4 ESR1 VPS35 NUPR1
GTF2IRD2 RAB3IL1 SLC2A9 MRPL15 PRPF38A MYO5A AP1B1 SLC29A3 CNTNAP2 GTF2IRD2B ATP6V1H GFM1 ARL2BP SH3GLB1 FECH CWC27 GALNT1 TXNDC15 SLBP SPAG7 RTN4R UFC1 ALG13 ATL3 SLC66A3
PDIA6 SCIMP SNX4 SLC35F6 KAT6B KRT75 OPA3 ESF1 SGPL1 IL6R CENPP RNF135 PDE12 SMARCB1 TAF5L ELOVL1 ALDH5A1 CCNYL3 PLOD1 CEP135 RAB10 WAC SAMD4A CRYBB1 PEBP1
NR1H3 BANF1 SIGLECL1 ARPIN POLD3 MAPK1 IL6ST FBXO6 B9D2 MX1 GOSR2 CCNYL1 JKAMP ARMC6 BPNT2 PLPP3 NCOA4 AHRR CYB5D1 CD302 TOPBP1 CRLF3 RESF1 SYNCRIP ADI1
UHMK1 RIOX1 NIP7 ZBTB3 MRPS7 ABCE1 NDUFB5 NDUFS1 PMF1 MRPS28 OSGIN1 ALKBH8 MTHFD1 SPATS2L TUBA1C ZDHHC24 DPP3 OAS2 PRXL2A GTF3C6 GRWD1 CCL3L3 LRFN4 CTPS1 MRPS35
CCDC34 TSPAN4 TP53 TRPV2 SPRYD4 RBM28 HEATR3 SNRPC ANAPC13 UBE2NL BLVRB SPTLC1 ATP2A2 PMF1-BGLAP DHRS4L1 GAS2L3 TOMM20 SLC25A24 ITGA4 CCDC32 RP2 PHACTR1 TXNDC17 BTK PPP2R3C
HEBP1 COQ10B METTL1 SNRPF NFXL1 MPHOSPH6 KNOP1 KDELR2 TCIRG1 GDI2 TTC27 AFG1L MIPEP EGR1 SIGLEC1 SLC30A1 EDNRB

Study: GSE30933
